Organism: Homo sapiens
Source: Harmonizome dataset Carcinogenome Chemical Perturbation Carcinogenicity Signatures
Set type: small molecule perturbation
Association: gene-small molecule perturbation associations by differential expression of gene following small molecule perturbation
Measurement: gene expression by L1000 assay

Increased expression (9):
CIAO3 SNX11 C2CD2 PNKP PPARG SLC29A3 BDH1 F8 ALDH3A2

Decreased expression (21):
- SLC7A5 (solute carrier family 7 member 5)
- TERF2IP (TERF2 interacting protein)
- CDC25B (cell division cycle 25B)
- CDC20 (cell division cycle 20)
- MT1X (metallothionein 1X)
- FASTKD5 (FASTK mitochondrial RNA regulator 5)
- PSMD2 (proteasome 26S subunit ubiquitin receptor, non-ATPase 2)
- LYPLA1 (lysophospholipase 1)
- CCNB1 (cyclin B1)
- NPDC1 (neural proliferation, differentiation and control 1)
- CDKN1B (cyclin dependent kinase inhibitor 1B)
- TIMM9 (translocase of inner mitochondrial membrane 9)
- IARS2 (isoleucyl-tRNA synthetase 2, mitochondrial)
- VDAC1 (voltage dependent anion channel 1)
- PFN1 (profilin 1)
- KRT14 (keratin 14)
- PAX6 (paired box 6)
- MRPL15 (mitochondrial ribosomal protein L15)
- EXOSC4 (exosome component 4)
- CAB39 (calcium binding protein 39)
- IL1A (interleukin 1 alpha)

Set: CRCGN016_MCF10A.TP53.M_24H:K23
furosemide 32.59 um perturbation at 24 h in MCF10A.TP53.M (Carcinogenome)
